VPS26B
Homo sapiens, CM4AI KOLF21J CRISPRi Gene Perturbation Atlas, Harmonizome

Up-regulated genes (200):
EPX C2CD4B MS4A14 TSLIG3A CHRM1 KCNU1 ZNF407 SRPX2 LAMB4 PLEC AKR1C1 CEACAM21 GJD2 PAGE4 ZIC4 NKPD1 HES3 IFITM5 HNF4A C20orf144 MUCL1 VPS4B FRS3 SNAP91 CCM2
PRR18 STMN4 PRDM13 EFCAB3 SIX6 C3AR1 GALNT13 CALHM1 DYTN SDR16C5 ADH1A CPO SLC43A3 SPACA5 PSME1 TSPAN19 MRLN HIC1 UPK3A TMEM39A FOXS1 CFHR1 NAXD VWA3B ASB10
TPK1 FYB2 WIF1 PACRG ARID3C FGF6 CT55 ITPKA CCDC88A NDP SCG2 MRC1 KIF27 HLA-DQA1 NLRP3 RTN4IP1 MFGE8 LRRC71 SPMIP1 TLE6 CLCNKA KCNE2 SH3TC2 MEIKIN TCF21
GNGT1 TEN1 NOXA1 F2RL1 GFRA4 SPEGNB CLXN TAS2R50 GALR3 ALOX5AP ERAP2 SLC6A2 UBE2G2 FETUB MXRA8 CCR8 ACCSL APOO IRAG1 PLEKHS1 PRELP GOLGA8T BCL7A PIK3R6 RAX
SLC40A1 RNASE6 IL23R SLC22A7 HSPB7 LMNB2 CER1 TRIM50 HBA2 C11orf87 TP53TG5 IL22RA1 SHQ1 DGAT2L6 AGO3 WDFY4 SPDYE11 GPAT2 CPLX1 ESPNL PTPN22 CFAP47 TBC1D3L MTMR9 MSMP
IL18R1 SPATA22 GOLGA8N ART3 PITX1 ROBO4 DMGDH ZCCHC12 PLA2G4E CD209 PRM1 MMP19 SRGAP1 SPATA25 RNF113B TOMM20L FFAR1 TFEC SPATA31G1 SRGN PFN4 GJD4 CCDC106 KCNN4 TIMP1
ANGPTL5 ATG16L2 HMGCS2 GJA10 PAX3 RGS4 CSF1R RFX6 EDDM3A COL17A1 SPINK14 RAET1E DUSP29 KLHL8 AMH WNT8B NPAP1 STARD6 MYO1A EFCAB12 HSF5 LRP1B RPEL1 POLI AHSG
PLEKHG7 TNFSF10 LAX1 ANKRD20A1 SERTM2 LGALS13 PPIA CACNA2D4 WNT16 TMX3 TGM1 UBXN2B SAA4 SLC30A2 AMER1 GPRC5A CGB7 PPP1R27 ARHGAP20 SMIM11 THTPA DNAJC5G IDI2 NPR1 CETN3
